Organism: Homo sapiens
Source: Enrichr library LINCS L1000 Chem Pert
Set type: genes differentially expressed after treatment with a drug or compound
Resource: https://clue.io/

Up-regulated or higher (122):
AAGAB ADCYAP1 ADRA1A AKAP13 AP2S1 APMAP ARID4B ASB4 ASPN ATP6V0A1 BAG3 BCL7C C1QB C2CD5 CCKAR CCND2 CEP104 CEP76 CFH CPD CPSF4 CRBN CXCR4 DBI DLD
DNMT1 DPF2 DPM2 DTNA DYNC1LI2 DYSF EI24 FAM234B FBXO7 FCHO1 FERMT2 GABPB1 GNAI1 GNAI3 GRK6 H2BC4 HAVCR1 HNRNPH2 HTR5A IDUA IFNA2 IFT122 IGF1R IGFALS IL16
IL6ST IMPG1 INTS9 ITGA2 ITGA2B ITGA4 ITGB1BP1 ITGBL1 ITPR1 KCNJ5 KCNK5 KLHL9 LAMP2 LGALS8 LRPAP1 LRTM1 MAN2B1 MAPK1IP1L MEAK7 MOG MPP3 MYCBP2 NABP1 NCR1 NPRL3
NR4A1 NRG1 NRP2 NRXN2 NSDHL OGT ORC1 OSM P2RY13 PEBP1 PGAM1 PHKA1 PKP3 PLCE1 PNP POLR2I POU4F2 POU4F3 PRKG1 PRKX PRNP PRPF18 PRX RAD50 RB1
RPL23AP7 SERPINB13 SFRP1 SNX11 SOS2 STUM SYNRG TAF1A TAPBPL TBC1D1 TCF12 TCP11L1 TCTN1 TIMP3 TXNRD1 UBR7 WASHC3 WSB1 XPNPEP1 ZNF407 ZWILCH ZWINT

Down-regulated or lower (65):
- ACSBG1 (acyl-CoA synthetase bubblegum family member 1)
- ACSL5 (acyl-CoA synthetase long chain family member 5)
- ADCY2 (adenylate cyclase 2)
- AKR1C1 (aldo-keto reductase family 1 member C1)
- ALDH4A1 (aldehyde dehydrogenase 4 family member A1)
- AP1M2 (adaptor related protein complex 1 subunit mu 2)
- AP3S2 (adaptor related protein complex 3 subunit sigma 2)
- ARHGAP32 (Rho GTPase activating protein 32)
- ARHGAP33 (Rho GTPase activating protein 33)
- ASAP3 (ArfGAP with SH3 domain, ankyrin repeat and PH domain 3)
- ASGR2 (asialoglycoprotein receptor 2)
- ATP2C1 (ATPase secretory pathway Ca2+ transporting 1)
- ATP6V1D (ATPase H+ transporting V1 subunit D)
- BABAM2 (BRISC and BRCA1 A complex member 2)
- CBLB (Cbl proto-oncogene B)
- CCDC33 (coiled-coil domain containing 33)
- CCDC40 (coiled-coil domain 40 molecular ruler complex subunit)
- CDK5RAP3 (CDK5 regulatory subunit associated protein 3)
- CEP83 (centrosomal protein 83)
- CLEC7A (C-type lectin domain containing 7A)
- CNOT4 (CCR4-NOT transcription complex subunit 4)
- COL2A1 (collagen type II alpha 1 chain)
- COPE (coat protein complex I subunit epsilon)
- CPS1 (carbamoyl-phosphate synthase 1)
- CREB1 (cAMP responsive element binding protein 1)
- CSPG4 (chondroitin sulfate proteoglycan 4)
- CYTL1 (cytokine like 1)
- DCPS (decapping enzyme, scavenger)
- DEPDC5 (DEP domain containing 5, GATOR1 subcomplex subunit)
- DHRS2 (dehydrogenase/reductase 2)
- DHRS9 (dehydrogenase/reductase 9)
- DICER1 (dicer 1, ribonuclease III)
- DNAAF2 (dynein axonemal assembly factor 2)
- DNPH1 (2'-deoxynucleoside 5'-phosphate N-hydrolase 1)
- DPT (dermatopontin)
- DPYD (dihydropyrimidine dehydrogenase)
- EHD1 (EH domain containing 1)
- EIF5A (eukaryotic translation initiation factor 5A)
- ENPP4 (ectonucleotide pyrophosphatase/phosphodiesterase 4)
- ERG (ETS transcription factor ERG)
- ESRP2 (epithelial splicing regulatory protein 2)
- ESRRA (estrogen related receptor alpha)
- F11R (F11 receptor)
- FAM120A (family with sequence similarity 120 member A)
- FAM163A (family with sequence similarity 163 member A)
- FLOT1 (flotillin 1)
- GGA1 (golgi associated, gamma adaptin ear containing, ARF binding protein 1)
- GNA15 (G protein subunit alpha 15)
- GOLGB1 (golgin B1)
- GRAMD1C (GRAM domain containing 1C)
- GTSE1 (G2 and S-phase expressed 1)
- H4C4 (H4 clustered histone 4)
- HBB (hemoglobin subunit beta)
- HCN2 (hyperpolarization activated cyclic nucleotide gated potassium and sodium channel 2)
- HFE (homeostatic iron regulator)
- HHEX (hematopoietically expressed homeobox)
- LINC01565 (long independently transcribed non-coding RNA 1565)
- NTRK2 (neurotrophic receptor tyrosine kinase 2)
- POU5F1P4 (POU class 5 homeobox 1 pseudogene 4)
- PPP1R17 (protein phosphatase 1 regulatory subunit 17)
- PSMA7 (proteasome 20S subunit alpha 7)
- SKP1 (S-phase kinase associated protein 1)
- SOCS2 (suppressor of cytokine signaling 2)
- SOX4 (SRY-box transcription factor 4)
- VPS28 (VPS28 subunit of ESCRT-I)

Set: CPC004 HCC515 24H-penicillin g potassium-10.0
